# CPC006 HT29 6H-retinoic acid-40.0

Organism: Homo sapiens
Source: Enrichr library LINCS L1000 Chem Pert
Set type: genes differentially expressed after treatment with a drug or compound
Resource: https://clue.io/

Up-regulated or higher (5):
PTK2B ARL4C AKR1A1 HHLA1 AKIRIN2-AS1

Down-regulated or lower (13):
DLEC1, GTF2E2, CYP2A7, AKR1C1, ALX3, CASP10, FAM234B, NOS3, EDAR, CLDN7, GNL3L, HDLBP, ARHGAP25
